# Transcriptome-Wide Dynamic Obesity Adipogenesis GSE118762 1

Organism: Homo sapiens
Source: Enrichr library RNAseq Automatic GEO Signatures Human
Set type: genes differentially expressed between conditions of a GEO RNA-seq study

Up-regulated or higher (250):
ZC3H12A, TUBA1B, TRIB1, DHX15, HNRNPH1, DUSP1, IRF1, HSP90AB1, FGFR1, RPL5, COL8A1, RPL11, NFKB1, C1R, PLAUR, LUM, PPRC1, ALDH1A3, CHD2, SERPINE1, NNMT, RPL7, PHLDA1, DNTTIP2, RPL8,
SYNCRIP, SGK1, SERPINB2, TFRC, VEGFA, SLC39A8, RPL7A, PTGS2, SOD2, IL1R1, ICAM1, RPS27, IGHG1, KDM6B, EEF1A1, NUCLEOLIN, SLC4A7, ST3GAL1, SRGAP1, CCNL1, TRIO, NR4A3, PPP1R15B, IER3, FRMD6,
HNRNPA1, MEDAG, SOCS3, LDLR, ATP13A3, HNRNPDL, TGM2, ARID5B, PIM1, SLC20A1, KLF9, CSRNP1, RPS8, H3-3B, VAPA, RPS23, RAN, MAFF, ATP1A1, GFPT2, UBC, ID2, TIPARP, PTMA, ARAP2,
FOSL1, SDC4, ACTG1, RPS6, RPL32, ATP2B1, DNAJB1, UGCG, RPL13A, AHR, AOX1, CLIC4, IGKC, RPL37, RPS3, TNFAIP3, PLAU, EIF4A1, SGMS2, C3, ENO1, RPL41, IPO7, INMT, SLC38A2,
MCL1, ACSL4, C4A, NUP153, SLC38A1, SFPQ, ALDH1A2, REL, OGN, TASOR2, C1S, DDX21, PODXL, CTSL, EIF4G2, TFPI2, LDHA, ID4, FLNC, NABP1, DDX5, RPL4, SLC16A1, MT2A, GNL3,
SLC39A14, RBM39, LRRC59, FGF1, HSPD1, EIF4A2, KRT8, ARL4C, SULF1, THBS2, ABL2, RPL10A, RPL3, HSPA5, MYC, NOLC1, CDH11, RPLP0, KRT18, NFKBIA, HIF1A, DDX3X, KLF6, BACH1, ATF4,
GADD45A, SRGN, NRIP1, B2M, NR4A1, TM4SF1, HMOX1, EZR, TNC, AP000769.1, ADAM9, TP53BP2, LIF, HSPA1A, VCAM1, NFKBIZ, ADAMTS4, IFI16, PLAT, HSPA9, RPS2, BZW1, GJA1, TXNRD1, HSPA8,
HNRNPC, SAT1, ETS2, HIVEP3, WTAP, ERRFI1, ELL2, PRRC2C, CPE, C7, KLF10, CFB, HEG1, BHLHE40, TPT1, ADAMTS9, PRNP, NFIL3, CXCL8, IL33R, ADAMTS15, BAZ1A, WDR43, FOSL2, PLIN2,
NAMPT, NPM1, IL6, UBE2D3, OTUD4, ADAMTS1, CAMSAP2, PLK2, ATP2A2, EEF1B2, ILF3, OSMR, XBP1, EEF1G, SREK1, THBS1, TIMP1, CHD1, HSPA1B, ATP1B3, CCL2, SBNO2, MAT2A, TUBA1C, PPP2CA,
BCLAF1, RPS3A, CRISPLD2, CXCL2, RPS18, DAPK1, RUNX1, IGFBP3, EIF1, UGDH, RPS24, UAP1, CDKN1A, GPRC5A, LAMB1, AMD1, AKAP12, RPS4X, RPL17, ADM, CD44, RPS27A, GTPBP4, RDH10, DUSP5

Down-regulated or lower (250):
A2M ABLIM3 ACACB ACO1 ACOX1 ACSL1 ACSS2 ADCY6 ADGRF5 ADH1B ADIPOQ ADIRF AGPAT2 AHNAK AKR1C2 AKR1C3 ALDH2 ALDOC ANGPTL2 ANXA2 ANXA6 AOC3 AQP1 AQP7 AR
ARHGEF6 ASAH1 ASPH ASPNAT ATP2B4 ATP9A BTNL9 CALM1 CAT CAV1 CAV2 CAVIN1 CCN5 CCND1 CD300LG CD36 CD81 CDH5 CDR1 CEBPA CES1 CIDEC CILP CLMP CLSTN2
COL12A1 COL15A1 COL1A1 COL1A2 COL3A1 COL4A1 COL4A2 COL5A3 COL6A1 COL6A3 CPM CRYAB CSPG4 CTIF CXCL14 CYB5R3 DDR2 DGAT2 DHDDS DMD EBF1 ECE1 ECHS1 EHD2 EIF4EBP2
ELN ELOVL5 ENPP2 EPAS1 EPB41L1 ESYT1 FABP4 FASN FBLN2 FBN1 FHL1 FLNA FMO2 FMOD FOS FZD4 G0S2 GHR GNG2 GNS GPAM GPD1 GPIHBP1 GPT2 GPX4
GRK3 GYG2 HACD2 HBA2 HBB HMCN1 HOOK2 HSPB7 HSPG2 ITGA1 ITGA7 ITGB1 ITIH5 ITPK1 JCAD JUN KANK1 KCNIP2 KLB LAMB2 LEP LGALS1 LGALS12 LIMCH1 LIPE
LPL LRP1 LRP5 MAOA MAP4 MCAM MDH1 MFAP5 MGLL MGST1 MLXIPL MMD MME MMRN2 MRAS MT-ATP6 MT-CO1 MT-CO2 MT-CO3 MT-CYB MT-ND1 MT-ND2 MT-ND3 MT-ND4 MT-ND4L
MT-ND5 MT-ND6 MTARC1 MTRNR2L1 MTRNR2L11 MTRNR2L12 MTRNR2L4 MTRNR2L6 MTRNR2L8 MYCBP2 MYH9 MYL6 MYL9 MYO1C NFIX NID1 NOTCH3 NOTCH4 NRP1 NRSN1 NTRK2 ORMDL3 PALMD PARM1 PC
PCK1 PCYOX1 PDE3B PDGFRB PDK4 PDXK PDZD2 PECAM1 PER3 PFKFB3 PGM1 PHLDB1 PLAAT3 PLIN1 PLIN4 PLLP PLVAP PLXNA4 PLXND1 PMEPA1 PNPLA2 PPEF2 PPP1R1A PRXL2A PTPRB
PTPRF PTPRM PXDN PYGL RAPGEF3 RBP4 RDH5 RETSAT RGS5 RNF150 ROBO4 SACK1A SCD SEMA3G SEPTIN11 SERPINF1 SESTD1 SIK2 SLC19A3 SLC29A1 SORBS1 SORT1 SPARC SPTBN1 SYNE3
SYNM SYNPO TBC1D16 TF TGFBR2 THBS4 THRSP TIMP3 TKT TLN1 TLN2 TMEM170B TNS1 TNS2 TNXB TRARG1 TXNIP UGP2 UTRN VCAN VIM VKORC1L1 VWF ZBTB20 ZNF117

Study: GSE118762
